Organism: Homo sapiens
Source: Harmonizome dataset Carcinogenome Chemical Perturbation Carcinogenicity Signatures
Set type: small molecule perturbation
Association: gene-small molecule perturbation associations by differential expression of gene following small molecule perturbation
Measurement: gene expression by L1000 assay

Increased expression (69):
CIAO3, MAP7, NOTCH1, HOXA10, UBQLN2, CCL2, GPER1, TIAM1, EPHB2, LCN2, FCHO1, ST3GAL5, IKBKE, CLPX, CHMP6, WDR7, MAMLD1, KCNK1, P4HTM, RXYLT1, SLC35A3, CRTAP, PTGS2, GAA, TAC4,
C2CD2, HOXA10-HOXA9, SATB1, NFKBIE, LOXL1, DIPK1A, CHN1, NUP133, MLLT11, NOSIP, NUCB2, MIMS2, PPARG, INPP4B, ITPR1, CNTFR, EVL, STK10, FBXL4, UNKL, PEX11A, ERAL1, CDX1, CASP6, IDE,
PIBF1, NEDD4, TOPORS, PDSS2, DCUN1D4, PLSCR3, BCORL1, CNN2, MMP13, RRAGA, DMAP1, PCCA, BDKRB2, POLDIP2, BFSP2, ATP8B2, IBSP, CCL24, EFNA3

Decreased expression (76):
GNAS, CD320, NGRN, TLR4, CASP7, PCNA, LDHD, PECR, FABP5, IDH1, KDM3A, DHRS7, ST6GALNAC2, FBXL12, CCNB1, HMGCS1, DHX29, ANKRD10, OXA1L, ADI1, HERPUD1, TARBP1, GPR19, SLC35F2, RPS5,
ZMIZ1, ASAH1, EML3, YTHDF1, RFC2, NSDHL, SLC7A5, TCTN1, MOCS3, RBM15, KLRC4-KLRK1, IFT52, ATF5, KRT4, ABHD17A, RPS15A, MVD, DNM1L, S100A10, GNLY, NR2F6, TMEM255A, LYPD1, SSR4, TERT,
NCKAP1, PLEKHA2, SLC9A8, HOXA5, NXT2, PHLDA3, CHST10, HAT1, SLC5A4, PRAF2, POGLUT1, TAGLN2, ETS1, DEGS1, SCG3, EIF3CL, RPL18, CLDN16, ITM2B, HMG20B, RPL36A, SHMT1, TMOD1, GPD1, FAM163A,
SEC61A2

Gene list: CRCGN009_HEPG2_24H:J03
1-[2,2-dichloro-1-(4-ethylphenyl)ethyl]-4-ethylbenzene 5.18 um perturbation at 24 h in HEPG2 (Carcinogenome)
